Organism: Homo sapiens
Source: CM4AI KOLF21J CRISPRi Gene Perturbation Atlas, Harmonizome

Up-regulated genes (300):
IZUMO3, GSTT4, STAC2, FBXO28, HJV, MUC6, VGLL4, CRYGN, HCFC1, KLK14, ITGAM, BRMS1L, ATP2A3, PCDHA4, PDE6A, ACSBG2, GCNT4, BUD13, PTPRQ, ZNF831, NOTO, HAL, CDC123, TFEC, ERAP1,
TTLL2, KRTAP5-11, PDCL2, INCA1, SPMIP9, KLK7, HEATR4, LYZ, TUBG2, MS4A14, TMEM119, TMEM260, TSSK1B, HTR1E, TGM1, RTL9, TMPRSS11A, PLD6, DCST2, HLX, JPH4, GRIN3B, CNTNAP1, CCN3, RHBDF1,
ABCB10, RNF4, DDTL, SBSN, DNAAF1, CSAG3, USH1G, TNS4, OR56A3, MED1, ADGB, CLDN9, ASPG, NCR3LG1, HEMGN, EIPR1, TEX11, ANKRD1, OR10A6, SLITRK1, TEX29, TIMD4, AMER2, GLYATL1B, MAPK7,
COX4I2, LRRK2, RSPO3, UBE2L6, VEGFD, TAS1R1, MTNR1B, CELF1, MAG, OR1M1, FNDC9, SLC31A2, SIM2, IFIT5, BMP5, KHDC3L, DPRX, FAM111B, OR7A17, FAM131C, PARM1, DCAF10, ANKRD61, SIX1, EDIL3,
IFIT1B, ASB12, IGIP, AARS1, SGCZ, TEX26, DIABLO, CABP5, DYDC1, DIMT1, TAS2R4, PCGF1, TNIP3, PSORS1C2, ZIC4, USPL1, FBXL5, LCN15, MAP4K4, SHISA3, MSC, ZNF726, MYBPC1, KCNK4, UBE2W,
ADCY9, SIX3, ITGB2, ERAS, ATP6V1A, CCR7, FGL1, ZSWIM2, VAV1, CCL5, SPANXC, C1orf146, VPS13D, CLCN2, ZBED6, HPX, EVI2A, CD276, METTL15, TMEM215, DZIP3, TBX20, FCN1, DNAH2, EDN1,
THAP4, SAPCD1, GPR85, PSKH2, CLEC4G, TNFRSF13C, DNASE1L2, PIGH, KLHL41, SKA3, STYXL2, P2RX7, PNMA6F, KLK4, STMN4, FBL, C1orf105, UBE2N, GPR55, FBXO40, ZBTB24, ABHD1, SCFD2, GZMM, TNFSF15,
NAALAD2, DAPK1, FAM3D, DNAJB8, HEATR9, FMR1NB, ELFN1, C5AR1, HPCAL4, TLN2, KIF16B, ZDHHC11B, CD5L, ANKRD62, WBP2NL, CD164L2, TNFRSF6B, IRGM, PPP1R3A, TATDN2, NUTM2G, TPPP, FADS6, C4orf33, BLOC1S2,
CD274, MYO16, ASIC4, PARD6B, PRR15L, DGKG, SLC17A6, MDFIC2, UBD, OLIG3, KLHDC8B, SIRT4, SCN3B, ADAM2, CLSTN2, SHC4, ZBTB47, SLC46A2, DLEC1, ARAF, RSPH10B, AXDND1, CTAGE9, ERG28, RANBP17,
LKAAEAR1, HIGD1C, CCR9, GYPE, PSCA, ZNF671, GRIN1, ITK, ARX, ZNF207, FOXA2, CHI3L2, DUXB, KLF4, C11orf24, EGFR, F5, COL15A1, SAMD7, ADGRB3, GALNT15, STAR, LSAMP, SLC6A17, TANC2,
GARIN6, MC5R, GRP, CYB561D1, PCDHB9, MAFF, PLAAT4, ABCG4, TASOR, MAMDC4, SIAH3, UBQLNL, SQOR, VWCE, PRR5L, H3-7, B4GALNT1, OR6B1, F2RL3, MMP28, PLPPR5, RPH3A, FCMR, NT5DC4, TAS2R31,
S100G, COX14, MEIS2, SPHK1, GPRASP3, GAB3, CCDC184, ARSI, SLC25A17, SHC2, GH1, TMEM132E, TDRD6, LOC124904542, CX3CR1, EIF3CL, C8orf74, CARNS1, CNGB1, PLEK2, MRPL9, OR51I2, NPR3, TRPC7, TDRD10

Silenced gene: IFT140
